Set: KM03430
Species: Homo sapiens
Database: Harmonizome dataset DeepCoverMOA Drug Mechanisms of Action
Link: https://pubchem.ncbi.nlm.nih.gov/compound/2820113
Set type: drug perturbation
Association: gene-small molecule associations by differential expression of gene following small molecule perturbation
Measurement: protein expression by mass spectrometry

High expression (100):
- NAP1L1 (nucleosome assembly protein 1 like 1)
- ZNF675 (zinc finger protein 675)
- TMC4 (transmembrane channel like 4)
- IER2 (immediate early response 2)
- KLHDC10 (kelch domain containing 10)
- ABHD2 (abhydrolase domain containing 2, acylglycerol lipase)
- KMT2B (lysine methyltransferase 2B)
- NR1D2 (nuclear receptor subfamily 1 group D member 2)
- SPCS1 (signal peptidase complex subunit 1)
- MAP3K5 (mitogen-activated protein kinase kinase kinase 5)
- LRP5 (LDL receptor related protein 5)
- AZGP1 (alpha-2-glycoprotein 1, zinc-binding)
- FBXL8 (F-box and leucine rich repeat protein 8)
- GREB1 (growth regulating estrogen receptor binding 1)
- RPL31 (ribosomal protein L31)
- ABLIM3 (actin binding LIM protein family member 3)
- SLC16A6 (solute carrier family 16 member 6)
- ERG28 (ergosterol biosynthesis 28 homolog)
- JARID2 (jumonji and AT-rich interaction domain containing 2)
- C2orf42 (chromosome 2 open reading frame 42)
- FBXO44 (F-box protein 44)
- SPTBN4 (spectrin beta, non-erythrocytic 4)
- COA5 (cytochrome c oxidase assembly factor 5)
- FBXW4 (F-box and WD repeat domain containing 4)
- SEMA3B (semaphorin 3B)
- PIP (prolactin induced protein)
- DEPTOR (DEP domain containing MTOR interacting protein)
- H1-3 (H1.3 linker histone, cluster member)
- AMOTL1 (angiomotin like 1)
- MAPKAPK5 (MAPK activated protein kinase 5)
- CEP290 (centrosomal protein 290)
- SCRIB (scribble planar cell polarity protein)
- ATXN1L (ataxin 1 like)
- NRBP2 (nuclear receptor binding protein 2)
- MAGEB1 (MAGE family member B1)
- JPT1 (Jupiter microtubule associated homolog 1)
- DMWD (DM1 locus, WD repeat containing)
- BLZF1 (basic leucine zipper nuclear factor 1)
- PDE7A (phosphodiesterase 7A)
- KIAA1586 (KIAA1586)
- UCK1 (uridine-cytidine kinase 1)
- ANKLE1 (ankyrin repeat and LEM domain containing 1)
- TBX3 (T-box transcription factor 3)
- ZNF624 (zinc finger protein 624)
- TIGD5 (tigger transposable element derived 5)
- ARHGDIB (Rho GDP dissociation inhibitor beta)
- TPST1 (tyrosylprotein sulfotransferase 1)
- ANKS6 (ankyrin repeat and sterile alpha motif domain containing 6)
- YEATS4 (YEATS domain containing 4)
- CPN1 (carboxypeptidase N subunit 1)
- PLCB4 (phospholipase C beta 4)
- NUDT14 (nudix hydrolase 14)
- LAMA3 (laminin subunit alpha 3)
- METRN (meteorin, glial cell differentiation regulator)
- SNX24 (sorting nexin 24)
- SLC43A3 (solute carrier family 43 member 3)
- LRP4 (LDL receptor related protein 4)
- TMEM98 (transmembrane protein 98)
- TFPI (tissue factor pathway inhibitor)
- SYN1 (synapsin I)
- SCG2 (secretogranin II)
- ZFP30 (ZFP30 zinc finger protein)
- NR3C1 (nuclear receptor subfamily 3 group C member 1)
- AHNAK2 (AHNAK nucleoprotein 2)
- EPOP (elongin BC and polycomb repressive complex 2 associated protein)
- PLEKHG4 (pleckstrin homology and RhoGEF domain containing G4)
- FMNL1 (formin like 1)
- SMO (smoothened, frizzled class receptor)
- PIP4K2A (phosphatidylinositol-5-phosphate 4-kinase type 2 alpha)
- ADISSP (adipose secreted signaling protein)
- GEMIN7 (gem nuclear organelle associated protein 7)
- MTFR2 (mitochondrial fission regulator 2)
- ADCY9 (adenylate cyclase 9)
- CYP24A1 (cytochrome P450 family 24 subfamily A member 1)
- IDUA (alpha-L-iduronidase)
- ZFAT (zinc finger and AT-hook domain containing)
- TCEA2 (transcription elongation factor A2)
- L1RE1
- ZBTB49 (zinc finger and BTB domain containing 49)
- BAIAP3 (BAI1 associated protein 3)
- SEMA4G (semaphorin 4G)
- WWOX (WW domain containing oxidoreductase)
- SSR3 (signal sequence receptor subunit 3)
- SPIN2B (spindlin family member 2B)
- TREX1 (three prime repair exonuclease 1)
- USP48 (ubiquitin specific peptidase 48)
- RAB27A (RAB27A, member RAS oncogene family)
- SYTL2 (synaptotagmin like 2)
- NHP2 (NHP2 ribonucleoprotein)
- GALNT4 (polypeptide N-acetylgalactosaminyltransferase 4)
- PIGK (phosphatidylinositol glycan anchor biosynthesis class K)
- TMEM97 (transmembrane protein 97)
- TET3 (tet methylcytosine dioxygenase 3)
- AREL1 (apoptosis resistant E3 ubiquitin protein ligase 1)
- RPL15 (ribosomal protein L15)
- ZNF3 (zinc finger protein 3)
- RNF2 (ring finger protein 2)
- BDNF (brain derived neurotrophic factor)
- MAPK7 (mitogen-activated protein kinase 7)
- IQCE (IQ motif containing E)

Low expression (99):
SAXO6 IQCJ-SCHIP1 RAB24 SLC38A2 KLHL23 SON EEF1A1 PLEKHA8 USF1 JAK3 ADGRF1 STARD3NL OTC TTLL5 OSTF1 ACTBL2 CLIC4 RXRA HERC6 THAP11 TRIM23 RGL3 LIN7C DUSP7 JDP2
TNFRSF10B STARD4 POFUT3 PLA2G12A SLC6A9 FEM1C TPCN1 ENTREP3 SCD COQ3 FKBP14 KCTD5 MTUS2 F3 CD58 GLS NAT9 SERPINE1 IRF5 EMC10 CALU CCDC14 FSTL3 BMP4 ARSB
SLC61A1 AEN NPHP1 CCNQ CROCC2 NEK3 ABHD17B SYAP1 NFKBIB CFAP36 RAB5IF SAMD4A ATP6V0C FAM20B NIP7 PARD6B NAV2 MAP2K5 TMEM231 KLK6 LYSMD1 TM2D3 NOLC1 FNIP1 HSPG2
TAPBP CEP63 EEF1B2 SLC1A3 NXT1 RNPS1 LACC1 ABCA12 IRAK4 PPP1R2 SUPT7L SLC1A4 MTX2 PPP1R2B HSPA8 FBLIM1 H2AC18 CHN1 RHOBTB3 DES DUT KRAS CNPY2 OBSL1
